Gene set: Propylene Glycol-2000 mg/kg in Water-Rat-Liver-5d
Species: Rattus norvegicus
Database: Enrichr library DrugMatrix
Set type: genes differentially expressed in rat or human cells and tissues after a compound
Resource: https://ntp.niehs.nih.gov/drugmatrix/

Up-regulated or higher (323):
Fabp7, Gucy1b2, Tbca, Gamt, G6pc1, Psmb3, Anxa1, Rps6, Hspb8, Skap2, Pcca, Tram1, Psmb7, Depp1, Masp2, Tm9sf2, Cycs, Bola1, Fahd2a, Slc22a18, Serpina3n, Cyp2c11, Babam2, Hsd17b10, Mtarc2,
Mal2, Cib2, Tmed7, Ndfip1, Ube2b, Dhtkd1, Polr2g, Cfi, Icam1, Bri3, Cyb5a, Golga7, Clpx, Pitpnb, Nedd8, Pef1, Pdlim1, Tmem50a, Zfp36, Rps3a, Mrps33, Prdx2, Ankrd13c, Pck1, Slc38a2,
SULT1C1, Dram2, Rpl10, Fcna, Cox7b, Txn1, Eif5, Jtb, Ang, Psme1, Fbxo7, Erlin1, Snrnp27, H2az2, Mrpl17, Cp, Tbce, Timm8a1, Tmem150a, Ifrd1, Tmem223, Havcr1, Pop5, Ostf1, Fcgrt,
Dio1, Clk4, Slco1a1, Tspan12, Hexa, Rbp1, Rps17, Actl6a, Gsta2, Olr1, Abcc2, Atp6v0b, Ephx2, Nme2, Serpind1, Cops4, Rab29, Dpyd, Map2k5, Galnt11, Timm23, Rpl12, Mrpl53, RGD1564906, Hacd2,
C1h11orf58, Usp18, Prps1, Mrps23, Tmem256, Med21, Akr1c14, Smpdl3a, Gstm1, Unc50, Ube2l6, Acaa2, Selenow, Use1, Naxe, Mrpl14, Calm2, Emc2, Npc2, Pnp, Rpl39, Clns1a, Slc10a1, Nptxr, Atp6ap2,
Slc25a30, Apoa5, Sar1b, C18h18orf32, Net1, Rarres2, Cbfb, Id2, Mrps7, Zfp260, Echdc2, Maob, Cisd1, Prelid1, Ccdc126, Lurap1l, Ahcy, Hadhb, Sc5d, Zfp36l1, Nsdhl, Crem, Msmo1, Serpina10, Qprt,
Timm10, Selenof, Selenop, Rps19, Cope, Dnajc15, Fkbp1a, Mpc1, Cyp2c22, Snrnp25, Cops9, Gadd45a, Glyatl2, Rab11a, Vmp1, Usp3, Cstb, Zdhhc16, Ndufb8, Nit2, Crb3, C5l1, Naxd, C1qc, Ebp,
Timm10b, Ces1c, Emc3, Ndufv2, Tcp1, Azgp1, Hikeshi, Urod, Ctbs, Itpa, RGD1565889, Pfdn1, Osbpl9, Cmbl, Cd14, Atp5f1a, Rab17, Phb2, Fmo3, Bet1, Pdcd6ip, Hao2, Cdo1, Nae1, Rack1,
Tmed2, Churc1, Rexo2, Osgin1, Ndufb11, Bola3, Dus1l, Rab38, Hebp1, Insig2, Bltp1, Ssx2ip, Lrpprc, Idi1, Atp1b1, Rnf139, C9, Txndc12, Gmfg, Dstn, Prodh2, Irf2bpl, Gnpnat1, Smpd1, Tfam,
Tyrobp, Rheb, Pnpt1, Acadm, Hsd17b6, Cpb2, Crot, Cggbp1, Exosc4, Pbld1, Enpep, Htra1, Commd6, Apcs, Slc19a2, H1f0, Spp2, Jun, Sod2, Cox5a, Pccb, Serpina3m, Kansl1l, Atp5mc2, Dnase1l3,
Ugt2b15, Slc16a1, Tmt1a, Stradb, Sub1, Gc, Cth, Dmac1, Mat2b, Tgoln2, Emc10, LOC120101643, Ltap1, Sult2a1, Polr2f, Pnrc1, Atf3, Ier2, Btg2, Serpina3c, Nek7, Mrpl28, Rdh5, Smim7, Cxcl1,
Gpbp1, Cd302, Cept1, C1qa, RGD1561181, Slco2b1, Rnls, Nr1h4, Stac3, Rida, Adtrp, Slc22a7, Klf6, Upb1, Tmem14c, Abca8a, Isca2, Gck, Auh, Acsl3, Ran, Wdr13, Mcee, Fyttd1, Rpl35a,
Acad8, Mgst1, Cxcl9, RGD1565157, Selenoh, Ppp1cb, Abcb6, Tmed10, Macroh2a1, Vps25, Slc25a25, Lipc, Baat, Psmb4, Rbis, Fmc1, Ilk, Dnajc24, Nfe2l2, Hhex, Smagp, Dpys, Ftcd

Down-regulated or lower (277):
Yipf5, Papss2, Wbp2, Creg1, Slc22a1, Stard10, Sult1a1, Urah, Hacl1, Vdac3, Ddx1, Rpl32, Stat3, Gstt3, Ssr3, Gars1, Ddx24, Gjb1, Ca3, RGD1563521, Cbs, Mrps9, HSD3B, Rad23b, Reep6,
Tm4sf4, Mrps16, Akap8l, Mrpl30, Atp2b1, Hspa5, Slc37a4, Lman1, Ncln, Mpnd, Apoa1, Cyp7a1, Kcna2, Cd74, Cyp3a18, Fkbp11, Cela1, Snw1, Pecr, Smad5, Decr1, Son, Adh1c, Cdh1, Mrpl43,
Pon1, Kdelr1, Mrpl18, Dmgdh, Pfkfb1, Rab5if, Prph, Copb2, Ninj1, Myh9, Fth1, Nfib, Ccdc47, Atp5f1d, Perp, Gys2, Tsc22d1, Tmem97, Kmo, Msrb1, Eif2s1, Dohh, Eif3g, Atp5po, Abcc6,
Rnf10, Cideb, C3, Popdc2, Rrbp1, Vps51, Cyp3a23-3a1, Srrm2, Pigr, Marchf6, Acsl1, Rps10, Rps8, Lrp1, Dgat2, Alb, UGT1A6, Aspg, Larp4b, Abhd14b, Sparc, Esd, Dnajc3, Sars1, Macrod1,
Ccng1, Fads2, Sult1e1, Ugp2, Pxmp2, Mrps12, Apoe, Itih3, Banf1, Gnmt, Hmgn1, Psma6, Pabir1, Arf4, Hprt1, Khk, Glul, Sds, Vtn, Tubb4b, Trir, Plbd2, F10, Gbe1, Oaf,
Aox1, Dusp2, Mbl1, Acaa1b, Akr1a1, Tst, Itih4, Rnasek, Acads, Slc25a20, Sec11a, Gckr, Nipsnap1, Sdf2l1, Tmem176a, Sert1, Tceal8, Gda, Cdip1, Vegfa, Rai14, Srd5a1, Med1, Ssr2, Adora3,
Rcl1, Hsd17b2, Hmga2, Ebpl, Asic3, RT1-Da, Manf, Pgap6, Ghdc, Cxxc5, Hp, Cltc, Rrp7a, Retsat, Dnajc9, Katnbl1, Bsg, Nt5e, Prodh1, Immt, Eef1b2, Cdc50a, Hrg, Cyp2c6, Mat1a,
Shmt2, Hspa8, Amfr, Ldha, Clu, Ppa1, Mif, Rnf19a, Ccl6, Cyp2a2, Mgat1, Cyp51, Tardbp, Rpl6, Fetub, Nme1, Pdia3, Eci3, Xylb, Mrps5, Proc, Atp5mc3, Nr1h3, Ndufa5, Atp5mc1,
Cyp2e1, Cyp1a2, Mbd3, Ephx1, Apoc1, Prdx1, Hal, Canx, Ddc, Rps11, Slc27a2, Cavin3, Gsta3, Zfand6, LOC100125365, Ehhadh, Creld2, Smap2, Park7, Hspe1, Anapc2, Acadvl, Ubl3, Plpp3, Fbxo9,
S100b, Psmd3, Acly, Coa5, Haao, C13h1orf115, Pemt, Etfb, Arl1, Pcbp1, Sigmar1, Aldh3a2, Grpel1, Atp5f1c, Mrps35, Gspt1, Mpst, LOC679725, Psma4, Tpt1, Nlgn2, Ldhal1, Mtarc1, Fam162a, Adi1,
Grhpr, Ethe1, Fasn, Psmd4, Copz1, Sod1, Stt3b, Ddx6, Uqcrh, Slc25a10, Ltbp4, Mxd4, Tln2, Plg, Ppcs, Ppp1r3c, Fmo1, Fabp1, Prkd3, Rps20, Eef2, Abcb11, Spon2, Fads1, Slc38a3,
Ywhag, Secisbp2l
